# PCID2

Organism: Homo sapiens
Source: Harmonizome dataset CM4AI KOLF21J CRISPRi Gene Perturbation Atlas
Set type: gene perturbation
Association: gene-gene perturbation associations by differential expression of gene A following perturbation of gene B
Measurement: gene expression by RNA-seq

PCI domain containing 2. PCID2 is expressed in immature and early-stage B lymphocytes and regulates expression of the mitotic checkpoint protein MAD2 (MAD2L1; MIM 601467) (Nakaya et al., 2010 [PubMed 20870947]).[supplied by OMIM, Jan 2011] (NCBI Entrez Gene Database, 55795)

Increased expression (255):
DPRX NMUR1 LRRC15 CSGALNACT1 PLCZ1 C2CD4B NPAP1 IL40 TEKT5 ADGRF1 AMER2 TNIP3 ANKRD55 CARD6 FAM186B GPR183 RAG2 RTP1 ITGAM FXYD3 PRRT1B TMEM255A TMPRSS11E CTXND1 C20orf204
CAMK1G ANKRD22 BRINP3 DUSP10 SPRR1B ASPG IZUMO3 CD160 TMEM176A DIRAS2 DSG4 CEP295NL SLC16A11 CD14 GJB1 CYP4F12 HCST TLR7 NMUR2 ABCA4 NR4A3 CCDC87 TPRX1 PRSS22 SPDEF
CD22 OVCH1 CYP27B1 KCNE1 KCNE2 LGI1 SPINK13 GPR101 HBZ BMP3 PTGS1 SULT6B1 C5orf47 ZNF503 CATSPERT MYH4 CXCL13 RD3 SPATA31C2 ABCC11 BDKRB1 MYL10 LY6K SMTNL1 CLDN14
MCHR2 SEPTIN14 CIMIP2C EXOC1L LOC122526780 H3-7 SMIM35 SMIM31 GARIN4 TRARG1 LORICRIN ABCA9 UBE2QL1 MYH15 GZMM CYP3A4 OLAH C3orf80 PTPRH OR2A7 SLC22A16 GJA9 SLC9A2 C1QL2 PRR18
WNT9B NPIPB8 TAS1R3 FGFBP1 FGFBP2 PTH RGS21 CDKN2A CCR8 LAPTM5 FAIM2 SLA2 OR8J1 ZBTB35 FAM209B LMOD3 FNDC8 CHI3L2 LMX1A ASTL PCDHGB5 DHH THBD NBPF8 CXorf58
DRC7 CCDC27 RGS8 DGCR6 RIBC1 POU4F1 CHST5 HHATL CAMK2B ADAM8 CALHM3 BTNL3 LAIR1 TRIM7 RGSL1 SERINC4 QRFP KCNA6 PRSS55 ADRA2A SLC51B CRHBP SCNN1B CCDC178 RNF148
TMPRSS12 ADRA1B BPIFC AMDHD1 VAV1 GDPD3 AHSG ART4 PLA2G12A TMEM86A NT5C1A CRYBA1 FZD1 SLC38A8 MC5R CHRNA1 ABCA10 ABCA12 ZC3H11D ZNF835 POTEF UTS2R PTPN20 MMP1 PATE2
SLC4A1 CIB3 KIAA0825 FBXO9 DUSP14 MT1E GPD1L CRYBB1 MRPL38 GABRB2 NOS3 KCNA3 ACE DDX39B NOL9 HSPA8 GATA4 EIF2AK3 BORA GNA14 OPN1SW C3orf52 KIAA1549L ARHGEF15 VPS35L
SACK1F EXTL2 CHRNB3 MYC ADAM21 ANPEP BTN1A1 DAGLB JPH2 FKBPL EWSR1 RYR2 VASN GALNT17 HGH1 CHMP4B BTD ZNF589 TYW2 OLA1 RABEP2 CAMSAP1 LRRK1 MTM1 TPK1
CCDC146 PODXL2 DMWD SCAP CAPS2 EXOSC9 DZANK1 SATB2 B3GALT1 IGBP1 FKBP1B ST6GALNAC5 YES1 SP110 AMPD3 SPDL1 MARCHF1 ANKRD42 SETX EGFR FYTTD1 LEFTY1 CCND1 DPP8 MTHFD2
PNN KIF21A SIRT6 TANC1 ICE1

Decreased expression (146):
MORN3 PCDHA4 SLC5A4 NTF4 VPS37A GPAT3 NLRP10 TAMALIN ERFE TMEM132D SRL C11orf87 TUBA4B GJA5 SRGAP3 SLC24A5 POLR2L APOA1 USP49 TFEB NR1I3 C1QTNF2 C10orf90 CNTFR ZNF343
NR4A2 SCN7A CDH15 RAB9B CTSS CTSO SMIM41 ZFHX4 TMEM31 LRRC24 PNMA8C CD200R1 ZNF540 AZGP1 GFRA3 MLIP IL4I1 TMSB10 PIH1D1 EEF1AKMT3 PNPLA2 ACTR3 KCNC3 NREP ALKBH4
OTUD5 ATP5MC1 NUCKS1 PPA2 AKAP12 TNS1 ALG1L2 ARHGAP12 ACCS SPATA33 NHEJ1 PLAG1 NSMCE2 RC3H2 DBR1 RPL36AL GSPT2 STX3 EPB41L4A QSER1 DCTN3 NAXE IL7 CRYGS ZNF548
TTLL11 PBK NOC3L SLC22A17 LAMA2 DDX6 TP53 SRBD1 GET1 GNRH1 TIFA PLCG1 PARP12 DDX60L CHD9NB TMED4 DCLRE1A NDUFA6 ZBTB22 CRLF2 SLITRK4 MYL5 SMURF2 GSTO1 ZNF77
FAT1 AAAS H4C5 TEAD1 TTYH1 ADCY7 PCID2 DTX1 HILPDA ZNF22 COA3 USP2 PER3 UBR2 LFNG ASB1 IGF2BP1 LAMTOR4 PLEKHA4 PARP2 RANGRF C16orf89 C22orf39 IRAK2 TAF7
MAN2C1 PEX2 ENPP5 SURF1 POLR2D PYGL MDK SNX11 DDX10 MAP3K11 CA13 PTPRE ACAD8 RPL41 MINDY4 SYNE2 NOS1 LRRC37A3 ANKS1B NARS1 PDIA3
